# miR-124_OE_GDS2657_770_human_HepG2 cells

Organism: Homo sapiens
Source: Harmonizome dataset GEO Signatures of Differentially Expressed Genes for Gene Perturbations
Set type: gene perturbation
Association: gene-gene associations by differential expression of gene A following perturbation of gene B
Measurement: gene expression by microarray

Increased expression (191):
ACTA1, AFG1L, AHSP, ANKRD13C-DT, ANKRD46, APPBP2, ARHGAP6, ARHGEF18, ARL6, ARRDC4, ATRIP, BRWD1, C1QTNF1, CATR1, CAVIN2, CCDC25, CCL24, CCN2, CCSER2, CD1A, CD44, CHADL, CHP2, CHRNB4, CLTA,
CNKSR3, COMMD8, COQ4, CTBP1-DT, CUTC, D2HGDH, DKFZP547L112, DKK2, DKK4, DNAI2, DOCK9, DTNA, EEF2K, EGLN3, EIF5, ELOC, ERP27, FAM135B, FAM217B, FAM50B, FAM86B3P, FAS, FFAR3, FGA, FILIP1L,
FKTN, FLJ37201, FOXD2, FST, GALT, GBP1, GC, GLRB, GLRX3, GLYCTK-AS1, GPR137B, GPR52, GRAMD4, GRB14, GRM4, GSTM5, GSTT1, H2AC11, H3C10, HAGHL, HAND1, HIPK1-AS1, HMGB3, ICAM4, IRF2BPL,
ITPA, IVNS1ABP, KCNIP2, KIAA0232, KIF6, KIR2DL1, KLF12, KPNB1, KRT16, LAMB3, LAMB4, LATS2, LDB2, LINC00527, LINC01333, LOC100130175, LOC100287221, LOC100505728, LOC100505797, LOC652993, LOC728705, LRFN2, LRRC37A4P, LSM14A, LYN,
MASP2, MEG3, MGAT4A, MIR4435-2HG, MORN5, MREG, MRPL16, MYRIP, NAA30, NBPF3, NCAPG, NEK7, NMT1, NUDT15, NUDT16L1, NUF2, ONECUT2, OTOGL, OTUD7A, P2RY13, PABPC4L, PCMT1, PEG3-AS1, PER3P1, PEX11B,
PFDN4, PLCH1-AS1, PPP2R5E, PRG2, PRY, QPCT, R3HCC1, RACGAP1P1, RASA1, RASSF7, RC3H1, RDH11, RDM1, RHOT1, RILPL2, RNASEH1, RPL13A, RPL30, RPS15A, RRAGC, RSPH9, RTN1, RUFY1, RUNX3, SCN7A,
SDHAF1, SERINC5, SGK1, SH2D1A, SH3RF1, SLC13A1, SLC25A14, SMAD6, SMIM13, SNORA21, STXBP1, SUCLG2-DT, SUN5, SYN1, TCERG1, TDG, THAP10, TMED6, TMEM25, TMEM44-AS1, TOR1A, TPRG1L, TPTE, TRAF1, TTC32,
TUFT1, UGT2B4, UHRF1, UPF2, VMA21, VPS4A, VTA1, XYLT1, YARS1, ZBTB26, ZCCHC10, ZNF252P, ZNF417, ZNF614, ZNF680, ZNF827

Decreased expression (279):
ABHD3, ACAA2, ACAD10, ACSL1, ADARB2, ADI1, AGO4, AIF1L, AKT1S1, ALPI, AMMECR1, ANGPTL1, ANKRD13C, ANXA5, ANXA7, APEX2, APOO, ARFGAP1, ARFIP1, ARHGAP18, ARHGDIA, ARL8B, ARMCX3, ARX, ASF1B,
ATAD3C, ATP6V0C, ATP6V0E1, AVPR2, BCL2A1, BDNF-AS, BEGAIN, BHLHE40, BLMH, C10orf55, C2CD2, CA9, CASP7, CBFB, CCDC117, CD164, CDK2, CDK4, CDK8, CDX4, CEBPA, CENPQ, CERS2, CFL2, CLDN11,
CLEC4M, CNN3, COBLL1, CPLX1, CPLX2, CRYBG3, CTDNEP1, CTDSP1, CYP24A1, CYP2A13, DAP, DDIT4, DEPDC1B, DIS3L, DLL4, DMRT3, DNMT3B, DOK3, DRD2, DTWD1, DUSP10, DYNLT3, EAF1, EBF4, EEA1,
ELK3, ELL2, ELOVL1, EMC1, ENDOV, ENTPD7, ERI1, ETV4, F11R, FAM177A1, FAM178B, FBLL1, FBXL20, FBXO30, FERMT2, FGFR3, FOXN4, FOXQ1, FREM2, FRS2, GAA, GABRE, GALNT4, GAS2L1, GCH1,
GCSAML-AS1, GDPD5, GLTP, GMCL1, GNA13, GPAT3, GPR22, GRIN2B, GXYLT1, H4C9, HACD1, HAMP, HBP1, HDGFL3, HEATR5A, HGFAC, HGS, HGSNAT, HINT3, HIRA, HMGCS1, HYAL3, ID1, ID3, IGF2R,
IL18, IL20RA, IL4I1, IL6R, IMPG2, IQGAP1, ITGA6, JAG1, KBTBD3, KDM1B, KHNYN, KLF4, LAMC1, LINC00526, LINC00598, LITAF, LMTK2, LOC100131262, LOC100506016, LOC100507513, LOC101928222, LOC286071, LRRC58, LRRIQ1, LYRM1,
LYSMD3, MAGT1, MAPK1, MAPKAPK2, MGAT4B, MIGA1, MKI67, MORC4, MOV10, MTA1, MTMR6, MX1, NBN, NCF2, NDUFB4, NET1, NHLRC3, NUCB1, NUDT19, NUDT4, OCR1, ODF2L, OR51A1P, OSGIN1, OTUD6B,
OXSR1, P2RX3, PAPSS2, PEA15, PEDS1, PHTF1, PLEC, PLIN3, PLOD2, PLS3, POLR3G, PPM1F, PPTC7, PRRC1, PRRT3, PSPC1, PTGES, PTGFRN, PTPN12, RAD52, RAI14, RAP1B, RASD2, RAVER1, RBM24,
RBM47, RLIM, RNF11, RNF115, RNF128, RNF166, RPIA, RPS4Y1, RRAS2, RRBP1, RWDD4, SCAMP2, SDE2, SEC61A1, SELENOM, SELENOP, SEPTIN10, SERGEF, SERTAD3, SGSM1, SHMT2, SLBP, SLC16A1, SLC17A5, SLC17A9,
SLC18A1, SLC31A1, SLC38A10, SLC40A1, SLC41A2, SLC4A10, SLC50A1, SLC6A5, SLX9, SMAGP, SMPDL3A, SNORD104, SNX9, SPATA24, SPATA31E1, SPHK1, SPRTN, SPRY2, SUCLG2, SURF4, SYNC, SYPL1, TAB2, TAGAP, TBC1D14,
TCEAL2, TCOF1, TEX264, TGFBR3, TMC7, TMEM45A, TMEM87B, TMIGD2, TNIP2, TNS1, TPD52L2, TTC39B, TTC8, TUBB6, UAP1L1, UIMC1, UQCRC2, VAMP3, VANGL1, VAT1, WSB2, YTHDF1, ZFAND3, ZFP36L2, ZFP62,
ZNF114, ZNF267, ZNF462, ZNF561

Study: GDS2657
Link: http://www.ncbi.nlm.nih.gov/geo/query/acc.cgi?acc=GDS2657
